Organism: Homo sapiens
Source: Enrichr library LINCS L1000 Chem Pert Consensus Sigs
Set type: genes differentially expressed after treatment with a drug or compound
Resource: https://maayanlab.cloud/sigcom-lincs/#/Download

Up-regulated or higher (244):
SFTPA2, PLXNA1, P2RY13, TSEN2, POLR3G, FPR1, CSRP1, FLRT3, ID1, SLCO4C1, STAB1, TGFBI, LBR, ALDH3A1, CST3, AQP3, EIF3B, GCA, IMPA2, FN1, SPART, PRDX1, PITRM1, CRLF1, POLD2,
PAK1, UGDH, CREB3L2, PRR7, ETNPPL, XPO7, ALOX5, XPOT, TMEM160, SEH1L, CCK, DHDDS, CDC25A, MSLN, STEAP1, JAG1, DUSP7, THAP12, ACAT2, PSMD11, DNAJB1, GSR, CSTA, MTHFD2, DDIT4,
PTDSS1, PARP2, PPP3CA, CYBB, CETN2, KRT18, FGG, NIT2, SERPINA1, FGR, ABCC1, TXN, SRM, RNF167, AKR1C3, PFKP, RRS1, OLFM1, RTN1, DAPK1, PPP4R1, SPRR3, TRIM16, HSPA8, PTPRN2,
ACOT7, PIR, RAB5IF, GSTT1, MTCL1, NKX3-1, FRY, CSTB, NOTCH2NLA, NQO2, LYPD1, PGD, ABHD2, SMS, HNRNPAB, MLLT11, BLVRB, ENC1, G3BP1, AK4, PSMD1, CYP1A1, PIK3CD, PIPOX, NPTXR,
PKIA, TUBB4B, SCGB1A1, SFTPB, HMOX1, SLC20A1, SCAND1, SLC22A4, DKK1, KDM5D, LRP8, WNT5A, FGF13, HPCAL1, S100A10, RAP2B, CAPN2, ME1, GSAP, COPS7A, PLOD2, HELLS, SLC7A8, TLR2, MICAL2,
GCLC, AKR1C1, TUBB2A, CX3CR1, ODC1, NUCKS1, HMGCS1, SQSTM1, GPX2, CYP4B1, PDGFA, SAC3D1, G6PD, STC2, SRPK1, SMYD2, MUC4, HSPB8, BAG3, WDR43, TLR4, MAP4K4, PKP1, OPN3, PFN2,
SLC17A7, LTBP3, GFPT2, SLC25A37, NOTCH3, SLC4A4, KCTD12, AKR1B10, SLC7A11, CYP4F3, PLEC, GPI, TATDN2, AHNAK, TUBB6, PPP1R14B, ANXA2, KPNA3, RXRA, SLC2A1, ASPH, ABHD4, IL7R, POP7, ABCB6,
ABCC4, KEAP1, DHRS2, STX1A, SFTPC, CYB5A, FGFR3, ANXA10, TNFRSF1A, ATP2B1, DOK5, CLU, CHST1, LSM5, FOSL1, KYNU, CLEC7A, GLUL, KRAS, MSMB, IDH1, CALCA, TXNRD1, UNKL, MCM10,
HSPH1, S100A2, BTK, GLDC, NMB, YIF1A, S100A11, VANGL1, LYN, TKT, USP7, PLCB3, THBD, DNAJA3, KLHL21, KIF14, ANXA7, HSPA1A, NUP85, PNP, MYO1F, NQO1, AKR1C2, IFRD2, UCHL1,
HSPA6, IPO7, MAP1A, FERMT1, EPS8, PUS7, GATAD2A, CCL20, TUBB3, NOLC1, MNDA, EIF5A, EMP3, MAFB, IGFBP2, CBR1, NOTCH2, TALDO1, GCLM

Down-regulated or lower (246):
GABRP, COL15A1, MYO6, KCNK3, HSPA2, COL17A1, LRRN3, IFIT1, IFI44L, GALC, PRAME, NT5E, SPRY1, CD74, CRIP1, ITGA6, RTN2, SERPINB9, RORA, IER3, CKM, HPGD, IFITM3, SLC12A2, JAM3,
RAP2C, LDHB, FBLN1, AZGP1, IFIT3, CXCL11, HTR2B, GBP1, HOXB7, SEMA3B, IDO1, PLCL1, ISG15, EMCN, IFI6, RGCC, SLC5A6, PPP1R16B, PHYH, OPTN, ALDH1A2, FOS, DIPK1A, LGALS1, TP53I3,
HES1, MX1, POSTN, SLC39A8, HOXB6, RAB9A, MARCKSL1, CTSK, OAS3, B3GNT2, LXN, ISG20, AMIGO2, TXNIP, BTBD3, SEZ6L2, CRABP2, TNFSF10, SLC26A3, CD40, CAPN3, CHGB, SCNN1A, NR4A3, MAFF,
RHOB, HERC5, SERPINA5, VTCN1, LGALS3BP, MEIS2, CDKN1C, CCL8, CLDN3, ADD3, NEDD9, DNAJC12, GPC4, TSPAN13, PDGFRA, SCGB2A1, APOD, MXRA5, USP18, XAF1, CAMK2N1, SFRP4, FABP7, TGFBR3, ROPN1B,
MITF, RAB33A, ADGRF5, NR4A1, ABAT, ARMCX3, PTCH1, IFIT5, IGFBP4, ARMCX1, IRF6, PEG3, PTTG1, PDE4B, PDE10A, CEACAM1, PTN, MEOX2, WASHC4, AOC1, EGR3, ZDHHC11, OAS1, SCGB2A2, CREM,
CXCL10, RCAN1, LAMB1, MLPH, GBP2, IFITM1, RNF144A, CASP10, PEG10, NUSAP1, SOX10, ADH1B, HBP1, SORBS1, CLIC5, GRAMD2B, ERBB3, PADI2, IFI27, LY6E, SAMSN1, IFI35, A2M, SFRP1, MSRA,
LDB3, RGS1, GNAS, SRC, TIPARP, ZNF281, DCN, CX3CL1, IGF1, FEZ1, SLC26A2, ANO1, KYAT3, TIMP3, EDN3, DCT, JCHAIN, DPP8, RBM3, ASPN, ATP6V1D, AGR2, JAM2, RSAD2, SOX4,
REL, LEPR, QPCT, MFAP5, HOXB2, ABCA8, IFI44, DDX60, ARHGDIB, CKB, MFGE8, AREG, SCGB1D2, INHBB, EHF, ENPP2, COL14A1, STAT4, LTF, DUSP10, GPR37, ATP1B3, KRT15, TFF1, ATF3,
EGR1, CST1, OAS2, ASS1, CTSV, BHLHE41, CPM, PROM1, DEPTOR, F2R, FBLN5, RHOH, EFNA1, DLK1, EGR2, CDK17, PDCD4, CYTIP, RGS13, IFIH1, LAP3, ZBED2, SRPX, LUM, CCN1,
TNFRSF17, ZNF586, RFTN1, CXCL12, TACC1, MTA1, IVNS1ABP, CLDN4, PDGFD, CD177, LIMA1, ESR1, RBP1, LMOD1, PDK4, MYO1D, HERC6, CDC20, FUCA1, PNMA8A, GAS1

Gene list: Guggulsterone
